Organism: Homo sapiens
Source: Harmonizome dataset CM4AI KOLF21J CRISPRi Gene Perturbation Atlas
Set type: gene perturbation
Association: gene-gene perturbation associations by differential expression of gene A following perturbation of gene B
Measurement: gene expression by RNA-seq

Increased expression (209):
CFAP157, PCDHGA2, CD27, CYP3A43, NANOGNB, ARSA, HTR3E, HCRTR2, TM4SF20, MAGEB1, CMPK2, IL19, VWA3A, RHOJ, SUN5, LBX2, UNC13C, LRCOL1, WASL-DT, GJC2, CPNE8-AS1, CD274, ACTR10, H3C3, MGAM2,
WT1, GLYAT, DNASE1L2, PMCH, CES5A, TBX15, TNNI2, GFRA4, UMOD, ASGR2, LRRC55, RNASE6, ARSH, KIAA1755, MAS1, SPACA5, ATP1A4, KLK11, KRT72, HBB, MUC22, SETSIP, CACNG1, PTGFR, PBOV1,
SLC30A2, IL17RD, LRRC56, MUC5B, PGAM4, GRAP, TMEM40, PROX2, TCERG1L, CXCL13, CCER1, CLDN14, ROPN1B, CCN3, PLAAT4, TRARG1, LRTM3, H2BC3, H1-8, OOSP4A, IRF2-DT, LITAFD, IL16, C7, CCR8,
CYP2E1, SLC26A4, PUS7L, LURAP1L, TAS2R5, HBA2, HHEX, ISM2, KLHL33, ARL5C, LOC107986837, UROC1, IL4, TLR1, SLAMF6, CFAP45, CDK5R2, SPMIP9, AQP6, KIF4B, XBP1, ANKRD55, KMO, ACSBG2, GFRAL,
EPO, SCN3A, HTR1B, SLITRK1, TYR, PLA2G12B, PMP2, HOPX, MRLN, WFDC6, HCRT, CTAGE15, PLET1, FAM177B, CLEC4D, TBXA2R, GP2, NXNL1, OR52K1, OR56A4, MUC13, OR14A16, CGA, LY9, C10orf105,
CLEC18A, NLRP6, ASCL1, CACNG3, FKBP1C, C22orf31, ICAM2, CALM1, IRX1, MRGPRX3, ABRA, DQX1, MYOZ2, RARRES2, SH2D1B, IL10RA, MAGEA10, ATP6V0D2, THEM5, PSMA8, CCNI2, MSMP, ST18, PLA2G2A, KRT3,
UFSP1, BAAT, PAQR6, MRFAP1, PEX11A, CARM1, PLPP5, IRF4, METAP2, DUSP7, PYY, AR, ZNF583, ZNF708, TNRC6C, IL33, POMP, TIFA, P2RX2, CHPT1, PHYH, ERVK3-1, UPF1, MEAK7, CHMP1B,
MAVS, TRAPPC10, MACC1, FZD2, KCTD13, ARHGAP44, ZNF222, ATAD3A, UBE2W, CHRDL1, NDN, PHACTR1, RAB3D, SPEN, PSTPIP1, LRRN3, WDR72, HRC, NT5C3B, FAM162A, CLEC11A, EI24, RIGI, SLMAP, PARM1,
COMMD5, HROB, STAT1, ZNF581, FUT8, CPPED1, SPCS1, SYT12, AGO1

Decreased expression (110):
- ABCC2 (ATP binding cassette subfamily C member 2)
- PMP22 (peripheral myelin protein 22)
- FEM1B (fem-1 homolog B)
- CCDC141 (coiled-coil domain containing 141)
- OSCAR (osteoclast associated Ig-like receptor)
- TFPT (TCF3 fusion partner)
- TMEM41A (transmembrane protein 41A)
- CAPRIN2 (caprin family member 2)
- NTNG2 (netrin G2)
- C11orf96 (chromosome 11 open reading frame 96)
- SSUH2 (ssu-2 homolog)
- DOK3 (docking protein 3)
- LTBR (lymphotoxin beta receptor)
- WBP2NL (WBP2 N-terminal like)
- SLC23A1 (solute carrier family 23 member 1)
- QARS1 (glutaminyl-tRNA synthetase 1)
- PI4KB (phosphatidylinositol 4-kinase beta)
- TBCD (tubulin folding cofactor D)
- SPTLC3 (serine palmitoyltransferase long chain base subunit 3)
- ALX3 (ALX homeobox 3)
- CDH9 (cadherin 9)
- DPP3 (dipeptidyl peptidase 3)
- PPP1R12C (protein phosphatase 1 regulatory subunit 12C)
- STARD5 (StAR related lipid transfer domain containing 5)
- TMEM63B (transmembrane protein 63B)
- SPATA45 (spermatogenesis associated 45)
- CKAP4 (cytoskeleton associated protein 4)
- ZBED6 (zinc finger BED-type containing 6)
- RNF222 (ring finger protein 222)
- BPIFC (BPI fold containing family C)
- ADAM29 (ADAM metallopeptidase domain 29)
- TMEM215 (transmembrane protein 215)
- DENND6B (DENN domain containing 6B)
- SFTPD (surfactant protein D)
- COPZ2 (coat protein complex I subunit zeta 2)
- RGPD4 (RANBP2 like and GRIP domain containing 4)
- YPEL4 (yippee like 4)
- TPPP2 (tubulin polymerization promoting protein family member 2)
- RASSF6 (Ras association domain family member 6)
- OR4D1 (olfactory receptor family 4 subfamily D member 1)
- MINAR2 (membrane integral NOTCH2 associated receptor 2)
- ARMC12 (armadillo repeat containing 12)
- RANBP3L (RAN binding protein 3 like)
- STRC (stereocilin)
- LEF1 (lymphoid enhancer binding factor 1)
- MYH15 (myosin heavy chain 15)
- CCDC177 (coiled-coil domain containing 177)
- OR56A3 (olfactory receptor family 56 subfamily A member 3)
- KCNV1 (potassium voltage-gated channel modifier subfamily V member 1)
- BOLL (boule RNA binding protein)
- IL12A (interleukin 12A)
- SLBP (stem-loop histone mRNA binding protein)
- SLITRK5 (SLIT and NTRK like family member 5)
- CYGB (cytoglobin)
- CEL (carboxyl ester lipase)
- ZNF541 (zinc finger protein 541)
- SYT14 (synaptotagmin 14)
- DCAF11 (DDB1 and CUL4 associated factor 11)
- MRAP (melanocortin 2 receptor accessory protein)
- CSTF2 (cleavage stimulation factor subunit 2)
- ZNF511 (zinc finger protein 511)
- CDKN1A (cyclin dependent kinase inhibitor 1A)
- ADCYAP1R1 (ADCYAP receptor type I)
- ADGRA2 (adhesion G protein-coupled receptor A2)
- SLC4A3 (solute carrier family 4 member 3)
- INF2 (inverted formin 2)
- GTF2H5 (general transcription factor IIH subunit 5)
- CUL3 (cullin 3)
- DPEP3 (dipeptidase 3)
- TPTE2 (transmembrane phosphoinositide 3-phosphatase and tensin homolog 2)
- CHCT1 (CHD1 helical C-terminal domain containing 1)
- SLC30A10 (solute carrier family 30 member 10)
- ELMO3 (engulfment and cell motility 3)
- FOXJ1 (forkhead box J1)
- APBB3 (amyloid beta precursor protein binding family B member 3)
- BTBD8 (BTB domain containing 8)
- SNRPA (small nuclear ribonucleoprotein polypeptide A)
- SLC68A1 (solute carrier family 68 member 1)
- ALDH7A1 (aldehyde dehydrogenase 7 family member A1)
- DIXDC1 (DIX domain containing 1)
- PGAP4 (post-GPI attachment to proteins GalNAc transferase 4)
- FBLN5 (fibulin 5)
- ZNF687 (zinc finger protein 687)
- PDE11A (phosphodiesterase 11A)
- EPHB6 (EPH receptor B6)
- TTN (titin)
- TOP1MT (DNA topoisomerase I mitochondrial)
- KLF5 (KLF transcription factor 5)
- RNASET2 (ribonuclease T2)
- APIP (APAF1 interacting protein)
- LIAS (lipoic acid synthetase)
- CDK13 (cyclin dependent kinase 13)
- GNE (glucosamine (UDP-N-acetyl)-2-epimerase/N-acetylmannosamine kinase)
- CDC42BPG (CDC42 binding protein kinase gamma)
- COQ5 (coenzyme Q5, methyltransferase)
- PHACTR4 (phosphatase and actin regulator 4)
- MCM9 (minichromosome maintenance 9 homologous recombination repair factor)
- FAT2 (FAT atypical cadherin 2)
- FCGR2A (Fc gamma receptor IIa)
- CD46 (CD46 molecule)
- RAB42 (RAB42, member RAS oncogene family)
- ANGPTL4 (angiopoietin like 4)
- PLD5 (phospholipase D family member 5)
- EFHB (EF-hand domain family member B)
- ADAM33 (ADAM metallopeptidase domain 33)
- ATP8B4 (ATPase phospholipid transporting 8B4 (putative))
- RUNDC1 (RUN domain containing 1)
- SFT2D3 (SFT2 domain containing 3)
- DNAL1 (dynein axonemal light chain 1)
- GON7 (GON7 subunit of KEOPS complex)

Gene set: SERTAD3
SERTA domain containing 3. The protein encoded by this gene was identified in a yeast two-hybrid assay employing the second subunit of human replication protein A as bait. It is localized to the nucleus and its expression is significantly higher in cancer cell lines compared to normal cell lines. This protein has also been shown to be a strong transcriptional co-activator. Alternative splicing has been observed at this locus and two variants, both encoding the same protein, have been identified. [provided by RefSeq, Jul 2008] (NCBI Entrez Gene Database, 29946)
